PRKCA
Homo sapiens, Enrichr library LINCS L1000 CRISPR KO Consensus Sigs

Set type: genes differentially expressed after knockdown, knockout, mutation or overexpression of the named gene
Resource: https://maayanlab.cloud/sigcom-lincs/#/Download

Up-regulated or higher (241):
AASDHPPT, ABCA8, ABCB1, ABCC5, ACAT1, ACSL3, ADGRG1, ADGRG2, ADI1, AEBP1, AGL, AK1, AKR1C1, AKR1C2, ALAS1, ALAS2, ALB, ALDH1A1, ALDH1A3, ANK2, ANPEP, APOBEC3B, APOD, AQP3, ARHGAP15,
ASPM, ATAD2B, ATP8A1, AURKB, BAZ1A, BIK, BLVRB, BPHL, C2CD2, CAPN1, CAPN2, CAPZA2, CARD8, CASP3, CAST, CCNA2, CD36, CD58, CD9, CDH1, CEMIP, CENPE, CHRDL1, CILP, CKAP4,
CLIC5, COBL, COBLL1, COLEC11, COTL1, COX6B1, COX7B, CPA3, CRABP1, CRYAB, CTSK, CXCL12, CYB5R1, CYBA, DCN, DEFB1, DLX2, DNAJC6, DNM1L, EEF1A2, EFNA1, ELF1, ELOVL2, EMP1, EMP2,
EPB41L4B, ETFA, EXT1, F13A1, FABP1, FABP7, FAM3C, FASTKD1, FEZ1, FGF13, FKBP1B, FRZB, FST, FXYD3, GLCE, GLS, GMFG, GNAS, GPC3, GPD1L, GSTA4, HBB, HBD, HLA-DQA1, HMBS,
HOMER3, HOXC10, HOXC6, HYOU1, ID1, ID3, IDH1, IGFBP2, IL13RA2, IMP3, IRAK3, ITGA4, ITGBL1, JCHAIN, KCNS3, KDM3A, KDM7A, KIF20A, KLF10, KRCC1, KRT19, KRT23, KRT7, LAMA4, LAMC1,
LCN2, LEF1, LEPR, LGALS3, LPL, LUM, MAGEA1, MAGEA12, MAGEA3, MAGEA6, MAPK6, MB, MBOAT2, MDK, MEAK7, MED20, MEF2C, MINPP1, MKNK1, MMP2, MOSPD1, MS4A3, MUC1, MUC16, NAAA,
NCF4, NID1, NOTCH1, NOTCH2NLA, NUDT4, ODC1, PAFAH1B1, PCMTD2, PDGFRA, PDIA6, PIEZO1, PKIA, PLA2G2A, PLAT, POR, PPP1R12A, PRKAR2B, PTGER4, PTGES, PTPRZ1, PUS7, QPRT, RAPGEF2, RBP4, RCAN1,
RELN, RFC2, RGL1, RHOBTB3, RIPK4, ROCK2, RRAGD, RRM2, RTN2, RUNX1, S100A10, S100A8, S100P, SCAND1, SCGB2A1, SCN3A, SERPINA3, SERPINA5, SERPINB2, SERPINE2, SERPINF1, SERTAD2, SGK1, SLC26A2, SLC2A1,
SLC2A10, SLC2A3, SLC2A4RG, SLC35A3, SLPI, SNCA, SORD, SOS1, SOWAHC, SOX10, SPR, SRPX, ST6GALNAC2, STEAP3, STK10, STK38, SVIL, SYNM, TEAD4, TFAP2C, TFRC, THBS2, TMEM126B, TMEM131L, TMEM41B,
TMEM50B, TMOD1, TNFRSF17, TP53I3, TPSB2, TRIB3, TRIM36, TUBB6, TUFT1, UBE2G2, UBE2J1, UBR2, UGP2, USP15, ZEB2, ZFP36L2

Down-regulated or lower (248):
A2M, ABCC3, ACD, ACTN1, ADAM28, ADGRL2, AHCYL1, AHR, AKAP1, AKR1B1, ALDH1A2, ALDH2, ANO1, ANXA10, AQP9, ARHGAP29, ARNT2, ASMTL, ASPH, BBS1, BCHE, BHLHE41, BNC2, BST2, C3,
CA11, CA12, CA2, CA9, CAMLG, CAPN6, CASP2, CCDC68, CCDC92, CCNF, CCT3, CD14, CD320, CD81, CD83, CDH2, CDIPT, CDK5RAP3, CEBPB, CGRRF1, CHGB, CIAPIN1, CLU, CNDP2, COG2,
COG4, COPA, CPE, CPSF1, CST6, CTSH, CUTA, CX3CR1, CXCL13, CXCL2, CXCL3, CXCL5, CXCL8, CXCR5, CYFIP2, DAAM2, DAPK1, DAXX, DCSTAMP, DDIT4, DDX42, DKK1, DMTF1, DNALI1, DUSP6,
DYNC1H1, EFR3A, EGFR, EIF2S3, EIF5A, EMX2, ENPP2, ETV5, FARP1, FJX1, FUT8, FUT9, FXR1, FXYD6, GALNT10, GATA3, GDF15, GJA1, GLG1, GNA11, GPC4, GPRC5B, GRB7, GREM1, GRIA2,
GRN, HACD3, HEPH, HERC6, HLA-DMB, HMG20B, HNRNPL, HOPX, ICA1, ID2, IER3, IER5, IFI6, IL1RN, IMPDH2, INSL4, INSR, IQCK, ITGB5, KAT7, KCNK1, LAMP1, LANCL2, LASP1, LGALS3BP,
LPAR1, LPP, LY86, MAGEH1, MAP4K3, MAPT, MBNL2, MBOAT7, MCM5, MDM2, MECOM, MED24, MMP12, MTMR11, MYBPC1, MYO6, NACC2, NBL1, NFIB, NME5, NME7, NPRL2, NT5E, NUDC, OGFOD3,
OGFRL1, OLFM1, P4HB, P4HTM, PALLD, PCDH17, PCGF2, PDE1A, PFKFB3, PHC1, PHGDH, PKIG, PLAU, PLOD2, PLXNC1, PMM1, PNMA1, PNMA2, POGLUT2, PPFIBP2, PRKACA, PROM1, PTGDS, PTK2, PTN,
PTOV1, PTPRD, PTPRK, PTPRM, PUF60, PWP1, RAB40B, RAMP1, RBPMS, RFNG, RGS1, RNASE1, RNF128, RPL36, RPP38, SAT1, SCG5, SDC2, SEC62, SELENOP, SEMA6A, SEPHS1, SERPINI1, SETBP1, SF3A1,
SF3B3, SH3BGRL, SHB, SLC1A2, SLC7A7, SMC1A, SMCO4, SOCS1, SOX9, SPACA9, SPARC, SPARCL1, SPART, STK39, SULT1C2, TBXAS1, TCEAL2, TCEAL9, TCIM, TGFB1I1, TGFB2, TIMM13, TIMM9, TIMP1, TM4SF4,
TMEM47, TNFRSF11A, TNS3, TP53, TPM2, TRPC1, TRPS1, TSC22D1, TSPAN6, TTC28, UCHL1, USH1C, USP18, UTP18, VEGFA, VOPP1, VWF, WDR6, WT1, WWOX, XAF1, YME1L1, ZNF395
